# Dilazep-Hcl

Organism: Homo sapiens
Source: Enrichr library LINCS L1000 Chem Pert Consensus Sigs
Set type: genes differentially expressed after treatment with a drug or compound
Resource: https://maayanlab.cloud/sigcom-lincs/#/Download

Up-regulated or higher (248):
MMP7, YME1L1, P4HB, TFPI2, MARCKSL1, OPHN1, S100A12, AIM2, PLK2, LEFTY1, RPS4Y1, DDX21, FMO1, ABHD17A, DLD, CLDN8, MIA, DUSP6, GNAS, CST7, CDC42EP3, GNAI1, SCGB2A2, S100A7, ADRB2,
ITM2A, SCGB1D2, COL4A3, SCYL2, RARRES2, TGFBR2, PFKFB3, DYSF, S100A2, RNASE2, FABP4, SERPINE2, ASS1, CXCL10, FXYD2, PPIF, TCTN1, AMIGO2, TPP1, IFIT2, FAM3C, RARRES1, SEMA3C, BICC1, SERPINI1,
HIP1R, GZMH, AHCYL1, PCDH9, ARMCX3, CAV2, KLF11, PTHLH, GAS1, ATG3, MRPS2, BMP2, FHOD3, SKAP2, ATP6V0B, GCH1, TNIK, LMAN1, CACNA2D2, RHOBTB3, CXCL12, ID3, DNAJC12, COL9A2, CXCL6,
ENPP1, FGFR4, ISCU, DKK2, CCL5, NKG7, HPRT1, CADPS2, PRODH, CXCL9, HGS, NNMT, ADGRG2, LIMCH1, IMPA2, DIXDC1, ID1, AZU1, IRS1, RNASE3, TMX4, RAD51C, IGLL1, ADH1B, GBP1,
SYNGR2, CD79A, S100P, TPSAB1, OSBPL10, GZMA, PRTN3, CPA3, PLAAT4, LITAF, SERPINB5, MPHOSPH8, CKAP4, RNH1, PAPSS2, ELANE, TSPO, HMGB2, ANO10, PDZD8, TNFSF10, SUPV3L1, CTSG, PLEKHA5, CEBPB,
RPS6KA5, ANXA4, ASPA, SNAI2, NPY1R, JADE2, NUDCD3, GZMK, CTDSPL, LGR5, MAGED1, NR2F6, ZBTB20, PRRG1, FCGR3B, TMEM47, RET, ITGA6, MFAP3L, S100A9, CA2, EPHB4, SLC3A1, IDO1, REEP1,
FASN, OXA1L, IL15RA, AKR1C2, TAC1, CDC20, MME, RRAS2, TBC1D16, CASP7, GASK1B, YBX3, PKP1, RASA1, CXCL1, APOL1, KCNJ16, TLR2, DEFB1, PRF1, FNDC3B, CALML5, YTHDF1, GRB14, PPP1R1A,
CILP, RGS13, PLAT, SLC12A1, PTGER3, ACSL1, HAT1, TPSB2, IFRD2, CCNA1, PRKCQ, IPO13, TLR4, CXCL14, VCAN, VAMP1, NDN, IRF1, CHAC1, CD8A, CX3CR1, ATP1A1, LIPG, CAMK2N1, MS4A1,
P2RY13, MNDA, TRPM4, NAP1L2, SPOCK1, S100A8, RIPK2, CBR3, ADH5, KCNJ15, PDZK1, SCO2, CSF3R, PEG3, THY1, HP, PCDH8, KMO, THBS1, AOC1, PWP1, ADGRG6, APOD, SERPINA1, DKK1,
HOMER3, DNAJC11, LPAR2, SCPEP1, ARMCX1, NR1D2, PAPPA, CREB1, AMOTL2, SLC25A6, HIPK3, PER3, CEBPA, GNLY, CFD, FGG, TCN1, PDZK1IP1, MGLL, NEBL, KLHL21, FCN1, GNA11

Down-regulated or lower (241):
AAMDC ABAT ABL1 ACOT13 ACOX2 ACP5 ADA ADAM12 ADI1 AGL AKAP12 ANGPT2 ANXA1 APH1A APOC1 APOE APOLD1 ARG2 ARHGEF3 ATF3 AURKA BAALC BCHE BPHL BTBD3
BTG3 CADM1 CARHSP1 CASP3 CBS CD2AP CD320 CD34 CD53 CD9 CDC42 CDC50A CDH1 CDR2 CENPE CENPF CHI3L2 CHMP5 CHMP6 CLIC1 CNOT4 COCH COL6A1 COQ8A CPM
CRCT1 CRIP1 CSGALNACT1 CSRP1 CTNNA1 CTNNAL1 CTSB CTSZ CXADR CYP1A1 DCTN3 DDAH2 DIO2 DNALI1 DPYSL3 DSE DSP DUSP22 DUSP5 EEF1AKMT3 EGFL6 EMP1 ERCC1 ESPL1 ESR1
EXT1 F12 FAR2 FILIP1L FLOT1 FRZB FYN GAB2 GALNT12 GALNT2 GFAP GGH GLO1 GPR183 GPRC5B GSTA1 GSTT2 GTF2H5 HEBP2 HERPUD1 HEY1 HEY2 HILPDA HK1 HMMR
HOPX HPSE HSPA5 HTRA1 IARS2 IFI44 IFITM1 IFITM2 IGFBP2 IGFBP5 IQGAP2 ITGAV ITM2C JAM3 KDM3A KLHDC8A KLK2 KLK3 KRT18 LAMC1 LGALS1 LGALS3 LMBRD1 LMO4 LPAR6
LRRC17 LSP1 MAGEA12 MAP1A MAP7 MAPK13 MEA1 MGST2 MMP2 MMP9 MOK MREG MRTFB MSMB MT3 MX1 MYO1D NAB1 NBR1 NCALD NCK1 NCOR1 NDUFV2 NEDD9 NFIB
NME4 NMRK1 NOTCH3 NPTX2 NRIP1 NUP205 OXTR PALLD PBK PCK1 PCSK5 PDGFA PDGFC PDK4 PNMA1 PPM1A PPP1CB PPP1R14B PSMB8 PSRC1 PTP4A3 PTPN2 PUDP QPCT QPRT
RAB11FIP1 RAB4A RAD23B RAI2 RANBP9 RCBTB2 RGS1 RHOB RNF11 RNF7 RRS1 RWDD2A S100A11 SAMSN1 SATB2 SCGB1A1 SERPINF1 SFTPA2 SGCB SH3YL1 SHROOM2 SIRT3 SLC27A3 SMYD2 SMYD3
SPARCL1 SPON1 SPRR3 SPRY1 SSX1 STXBP6 TACSTD2 TAF15 TBC1D4 TBCE TCTA TDO2 TENM1 TGFBI TGM2 THAP12 TIAM1 TM4SF1 TMEM100 TMEM106C TMEM14A TMEM14B TMOD1 TMSB15A TNFAIP3
TNNT1 TPM4 TRAF3IP2 TRAPPC3 TRPV2 TSC22D1 TSPAN7 TUBA1A TUBB6 UBB UBE2E1 UBE3C VIM WDR26 ZNF24 ZNF395
